Dorsal Dermal Fibroblasts Beta-Catenin GSE75944 1
Mus musculus, Enrichr library RNAseq Automatic GEO Signatures Mouse

Study: GSE75944
Set type: genes differentially expressed between conditions of a GEO RNA-seq study

Up-regulated or higher (250):
Abat, Acat1, Acvr2a, Adamts12, Adamtsl3, Adcyap1, Adgra3, Adgrb3, Adgrf5, Aff2, Aff3, Akap12, Alcam, Amot, Amotl1, Angptl1, Aplp1, Arhgap20, Arrdc3, Arrdc4, Arxes2, Astn1, B3gnt5, Bace1, Bicc1,
Btbd3, C1qtnf3, Cbln2, Cdh13, Cdh18, Cdh2, Cdh3, Cdh4, Cdh8, Cdkn1c, Cemip2, Cers6, Chrna4, Chsy1, Clu, Cntnap4, Col11a1, Col19a1, Col2a1, Col6a6, Col8a2, Col9a2, Colgalt1, Cpe, Creb3l2,
Crybg3, Csmd3, Csrnp3, Cxcl12, Cyp1b1, Dab1, Dact1, Dipk2a, Dkk2, Dlg5, Dlk1, Dner, Ebf1, Ebf2, Egfr, Eno1b, Ephb1, Ephb2, Eps8, Fam3c, Fat3, Fbln2, Fbln5, Fibin, Flnb,
Flrt2, Fmod, Fras1, Fzd4, Fzd8, Gabrb3, Galnt10, Gas2, Gdf10, Gdf6, Gfra2, Gja1, Gm10709, Gm13841, Gm14681, Gm5611, Gm8210, Gng2, Gpc3, Gpc6, Gpr27, Gpr83, Gpx3, Grb10, Gria3,
Grin3a, Gstm5, Hexa, Hic1, Hoxa2, Hoxa3, Hoxa5, Hpgd, Hs3st5, Hs6st2, Hspd1, Htr1b, Igf1, Igf2r, Igfbp5, Il6st, Irs4, Isyna1, Kcnma1, Klhdc10, Lgr4, Lhx8, Lifr, Limch1, Loxl3,
Lrp6, Lrrc8c, Lrrn2, Lrrn3, Mamld1, Map9, Ebf3, Mdk, Megf10, Meox1, Mesd, Mest, Mgp, Mn1, Mpped2, Naalad2, Ncam2, Ndnf, Negr1, Neto1, Neto2, Nfib, Nid2, Nol4l, Ntrk2,
Odc1, Ogn, Id3, Palld, Pappa, Pcdh11x, Pcdh17, Pcdh19, Pcdh7, Pcdh9, Pde3a, Pdgfc, Pear1, Peg10, Phex, Pknox2, Pkp4, Pld3, Plk2, Plpp3, Plxna2, Ppm1l, Ppp3ca, Prelp, Prss35,
Prune2, Ptchd1, Ptgfrn, Ptn, Ptprd, Ptprt, Ptpru, Ptx3, Raet1d, Rgs8, Rhobtb1, Rin3, Rnf130, Rnf150, Ror1, Rpl26, Rps14, Rspo2, Rspo3, Ryr1, Scara3, Scara5, Scube3, Sdk2, Sema3a,
Sema5b, Septin6, Serpinf1, Sfrp1, Sfrp2, Sgms2, Shisa9, Slc14a1, Slc24a3, Slc38a4, Slc5a6, Slfn5, Slitrk4, Sned1, Sox11, Sox9, St3gal1, Steap4, Stom, Suox, Susd2, Swap70, Syt13, Tafa2, Tcf7l2,
Tenm2, Thap12, Thbs4, Thsd7b, Tll1, Tmcc3, Tmeff2, Tmem176a, Tmem26, Tnmd, Tns3, Tril, Trps1, Tshz2, Ttn, Txnip, Ubb, Unc5c, Zfhx3, Zfp185, Pex1, Zfpm2, Zhx2, Zkscan16, Zswim8

Down-regulated or lower (250):
2900026A02Rik, Abca8a, Adam33, Adamts20, Adamtsl5, Adgrd1, Agap1, Ammecr1, Ank2, Ap1s3, Apcdd1, Ar, Arap1, Arhgdib, Ass1, Asxl3, Axin2, Bcl11a, Bcl11b, Birc3, C1qtnf1, C1qtnf2, Cachd1, Cacna2d3, Casz1,
Cav1, Cblb, Ccbe1, Ccnd1, Cdk6, Cdo1, Ch25h, Col24a1, Col7a1, Col8a1, Cplx2, Cpne5, Cpxm2, Cpz, CR974586.6, Crabp1, Crip1, Cspg5, Csrp1, Ctsh, Cxcl14, Cyp26b1, Dcbld1, Dcn, Ddah1,
Dkk1, Dnm3, Dpt, Dpysl3, Ecscr, Edaradd, Efemp1, Elapor1, Emilin3, Emp2, Enpp2, Hlf, Epb41l4a, Epha8, Eps15, Erc2, Erg, Ets2, Fam107b, Fam174b, Farp1, Fbln1, Fndc1, Fosl2, Frem1,
Fzd10, Gad2, Gadd45g, Galnt13, Gbx2, Gcnt2, Gdnf, Ghr, Gli1, Gm10600, Gm13302, Gm17229, Gm17230, Gm2163, Gm3055, Gm4294, Gm8113, Gm9521, Gng12, Gpr88, Grem2, Grik3, Grk3, Gsap, Hdac5,
Hhip, Hif3a, Hjurp, Hmcn1, Hoxd8, Ier3, Igsf10, Il11ra3, Irs2, Irx1, Irx2, Irx3, Irx5, Ism1, Itga4, Itga6, Itga8, Ivns1abp, Kcna4, Kctd18, Kif26a, Kremen1, Lama1, Lef1, Letm2,
Lin7a, Lix1, Lmo7, Lox, Lrig1, Lrrc32, Lrrn1, Lrrn4cl, Lrtm1, Lum, Lvrn, Mapkbp1, Masp1, Med12l, Mllt3, Mllt6, Myo1b, Nav2, Nbea, Ncoa1, Ndufb2, Nebl, Nfam1, Ngfr, Ninl,
Nkd1, Nkd2, Notum, Nova1, Npas3, Nppc, Nr4a1, Nr4a2, Nr4a3, Nrcam, Nrgn, Nrip3, Nrp1, Nt5e, Pappa2, Paqr8, Pcdh10, Pde4d, Pde7b, Pdzd2, Pdzrn3, Penk, Pld1, Plekha7, Plod1,
Plxna4, Prdm1, Prkcb, Ptch1, Ptch2, Pten, Ptgfr, Pth1r, Ptk7, Rasgrf1, Ror2, Rpl29, Rps19-ps6, Rps6ka3, Rspo1, Rtl9, Runx1, Runx1t1, Runx3, Satb2, Scube2, Sema3d, Sema6d, Septin11, Serpinc1,
Sgcd, Shroom2, Sim1, Slc16a9, Slc24a2, Slc9a9, Slco3a1, Slit2, Slit3, Slitrk6, Slk, Smad1, Sms-ps, Spata31f1a, Spats2l, Specc1, Sphkap, Spred1, St8sia2, Stk3, Stxbp6, Tbx15, Tbx18, Tcf12, Tcf4,
Tcf7, Tead1, Tex15, Tgfb1, Tgm2, Thy1, Tmem132c, Tmem150c, Tmem200a, Tnfrsf19, Trim2, Twist2, Ucn2, Unc13b, Usp2, Vegfd, Wif1, Wnt4, Wnt5a, Zeb2, Zfp128, Zfp385b, Zfp536, Zfp618, Zic3
